BRD-K90382497_GW-843682X_LNCAP_3_h_0.04_um
Homo sapiens, Harmonizome dataset LINCS L1000 CMAP Signatures of Differentially Expressed Genes for Small Molecules

Set type: small molecule perturbation
Association: gene-small molecule associations by differential expression of gene following small molecule perturbation
Measurement: gene expression by L1000 assay

Increased expression (38):
- SERPINA1 (serpin family A member 1)
- SORL1 (sortilin related receptor 1)
- PRF1 (perforin 1)
- SLC27A2 (solute carrier family 27 member 2)
- FOLR1 (folate receptor alpha)
- CDC20 (cell division cycle 20)
- STEAP3 (STEAP3 metalloreductase)
- CRYAB (crystallin alpha B)
- SMYD2 (SET and MYND domain containing 2)
- CST3 (cystatin C)
- RPL37A (ribosomal protein L37a)
- MYBL1 (MYB proto-oncogene like 1)
- TMT1A (thiol methyltransferase 1A)
- SFTPA2 (surfactant protein A2)
- CCL20 (C-C motif chemokine ligand 20)
- FAS (Fas cell surface death receptor)
- PSTPIP2 (proline-serine-threonine phosphatase interacting protein 2)
- TRD (T cell receptor delta locus)
- COL2A1 (collagen type II alpha 1 chain)
- SFTPB (surfactant protein B)
- SFTPD (surfactant protein D)
- CDKN2A (cyclin dependent kinase inhibitor 2A)
- TGFBI (transforming growth factor beta induced)
- 1060P11.3
- SERPINF1 (serpin family F member 1)
- TRDV3 (T cell receptor delta variable 3)
- TENT5A (terminal nucleotidyltransferase 5A)
- AGT (angiotensinogen)
- GZMB (granzyme B)
- ADRB2 (adrenoceptor beta 2)
- CXCL2 (C-X-C motif chemokine ligand 2)
- GSTT1 (glutathione S-transferase theta 1)
- EPCAM (epithelial cell adhesion molecule)
- HMGN3 (high mobility group nucleosomal binding domain 3)
- HSPB8 (heat shock protein family B (small) member 8)
- SFTPC (surfactant protein C)
- SEL1L3 (SEL1L family member 3)
- FGFR3 (fibroblast growth factor receptor 3)

Decreased expression (66):
AKR1B1, APOD, APP, ARHGAP29, ATXN1, BASP1, CALD1, CALML3, CALML5, CAMK2N1, CAPZA2, CAST, CAV1, CD44, CEMIP, CHGB, CLEC2B, COG5, CSGALNACT1, CTSK, CYP4F8, DLD, DPYSL2, DSC3, EMP1,
FABP5, FCGBP, FXYD5, GJA1, GNAI1, HLA-DQB1, IGF1, INHBB, LAMB1, LYPLA1, MARCKS, MTUS1, NAA38, NAMPT, NPY, NRIP1, NRP1, NTRK2, PALLD, PCP4, PDE4B, PNMA2, PODXL, PPP3CA, RGCC,
S100A7, SDC1, SERPINB2, SERPINB3, SF1, SLC26A2, SNAP25, SPRY1, SRGN, SYPL1, TFPI2, THEMIS2, TPR, TSPYL5, TST, ZIC1
